Organism: Homo sapiens
Source: Harmonizome dataset Tahoe Therapeutics Tahoe 100M Perturbation Atlas
Set type: drug perturbation
Association: gene-drug perturbation associations by differential expression of gene following drug perturbation
Measurement: gene expression by RNA-seq

Increased expression (100):
MT2A, TMSB10, SPARC, NDRG1, PLAT, HSP90AA1, COL5A1, TPT1, CD44, PTMA, LMNA, PODXL, HNRNPA2B1, CALR, KCNMA1, CACNA2D3, ASPH, NAP1L1, HNRNPH1, NUCKS1, RPL35A, RPL23, RPS19, SEC61G, CAVIN1,
RPS24, RPL34, IFI6, RPL36, FTL, EFNA5, PFN1, RHOBTB3, HLA-B, RPL26, CRIM1, RPS3, SP100, KLF6, MT1X, HSPA5, RPS12, HIVEP2, RPS6, ANKRD11, SERPINE1, PSMA7, RPL28, RPL31, PICALM,
SQSTM1, RPL37A, PLOD2, RPS8, SERPINE2, POTEF, RPS17, ARPC1B, MYL12B, STC1, PRELID2, FNDC3B, RPLP2, B2M, ABL2, RPL12, NUCB2, ACTG1, GLIS3, LUC7L3, RUNX1, SON, PGK1, BNIP3L, IGFN1,
SMC4, VCL, ATP5F1E, SMAD3, EIF4G2, PRSS23, GARS1, PRRC2C, SMYD3, RPS21, SDK1, DSCAM, NT5E, TUBB4B, HSP90AB1, ATRX, TRA2A, COL3A1, FAM162A, ID1, INTS6, ANKRD12, PLAUR, DGKG, DUSP6

Decreased expression (100):
- IGFBP3 (insulin like growth factor binding protein 3)
- DLG1 (discs large MAGUK scaffold protein 1)
- RSAD2 (radical S-adenosyl methionine domain containing 2)
- ADAMTS6 (ADAM metallopeptidase with thrombospondin type 1 motif 6)
- ABI3BP (ABI family member 3 binding protein)
- IFIT2 (interferon induced protein with tetratricopeptide repeats 2)
- ZC3HAV1 (zinc finger CCCH-type containing, antiviral 1)
- KLF7 (KLF transcription factor 7)
- SPAG9 (sperm associated antigen 9)
- MAP1B (microtubule associated protein 1B)
- KCNQ5 (potassium voltage-gated channel subfamily Q member 5)
- IFIT3 (interferon induced protein with tetratricopeptide repeats 3)
- FN1 (fibronectin 1)
- PDIA3 (protein disulfide isomerase family A member 3)
- AKT3 (AKT serine/threonine kinase 3)
- OASL (2'-5'-oligoadenylate synthetase like)
- SEMA5A (semaphorin 5A)
- BIRC6 (baculoviral IAP repeat containing 6)
- FNDC3A (fibronectin type III domain containing 3A)
- WARS1 (tryptophanyl-tRNA synthetase 1)
- GAPDH (glyceraldehyde-3-phosphate dehydrogenase)
- SAMD9 (sterile alpha motif domain containing 9)
- ZNF148 (zinc finger protein 148)
- ELL2 (elongation factor for RNA polymerase II 2)
- SRPK2 (SRSF protein kinase 2)
- SUCNR1 (succinate receptor 1)
- RABGEF1 (RAB guanine nucleotide exchange factor 1)
- FLT1 (fms related receptor tyrosine kinase 1)
- SBF2 (SET binding factor 2)
- AFF4 (ALF transcription elongation factor 4)
- UBC (ubiquitin C)
- MX2 (MX dynamin like GTPase 2)
- RNF168 (ring finger protein 168)
- CD109 (CD109 molecule)
- MSI2 (musashi RNA binding protein 2)
- DDX60 (DExD/H-box helicase 60)
- REV3L (REV3 like, DNA directed polymerase zeta catalytic subunit)
- ANXA2 (annexin A2)
- SPIRE1 (spire type actin nucleation factor 1)
- RIPK1 (receptor interacting serine/threonine kinase 1)
- COPA (coat protein complex I subunit alpha)
- MEIS2 (Meis homeobox 2)
- RPS6KC1 (ribosomal protein S6 kinase C1)
- RPS6KA2 (ribosomal protein S6 kinase A2)
- BHLHE40 (basic helix-loop-helix family member e40)
- IL7R (interleukin 7 receptor)
- S100A10 (S100 calcium binding protein A10)
- AHNAK (AHNAK nucleoprotein)
- SAMD9L (sterile alpha motif domain containing 9 like)
- IFIT1 (interferon induced protein with tetratricopeptide repeats 1)
- RIGI (RNA sensor RIG-I)
- JAZF1 (JAZF zinc finger 1)
- NGLY1 (N-glycanase 1)
- TANC2 (tetratricopeptide repeat, ankyrin repeat and coiled-coil containing 2)
- ANKIB1 (ankyrin repeat and IBR domain containing 1)
- TNKS (tankyrase)
- FNBP1 (formin binding protein 1)
- TPM4 (tropomyosin 4)
- TFG (trafficking from ER to golgi regulator)
- POM121 (POM121 transmembrane nucleoporin)
- CDK12 (cyclin dependent kinase 12)
- TNS3 (tensin 3)
- AAK1 (AP2 associated kinase 1)
- MTCL1 (microtubule crosslinking factor 1)
- RNF169 (ring finger protein 169)
- FGF13 (fibroblast growth factor 13)
- SP3 (Sp3 transcription factor)
- HLA-E (major histocompatibility complex, class I, E)
- PDK3 (pyruvate dehydrogenase kinase 3)
- INSIG1 (insulin induced gene 1)
- ZBTB41 (zinc finger and BTB domain containing 41)
- MARCHF7 (membrane associated ring-CH-type finger 7)
- MPZL1 (myelin protein zero like 1)
- INVS (inversin)
- PLXNA2 (plexin A2)
- TAOK1 (TAO kinase 1)
- NAV2 (neuron navigator 2)
- MICU3 (mitochondrial calcium uptake 3)
- RBM27 (RNA binding motif protein 27)
- YEATS2 (YEATS domain containing 2)
- GJA1 (gap junction protein alpha 1)
- CCSER2 (coiled-coil serine rich protein 2)
- SCD (stearoyl-CoA desaturase)
- GFPT1 (glutamine--fructose-6-phosphate transaminase 1)
- FNBP4 (formin binding protein 4)
- CKAP5 (cytoskeleton associated protein 5)
- PJA2 (praja ring finger ubiquitin ligase 2)
- BLTP1 (bridge-like lipid transfer protein family member 1)
- NCOA1 (nuclear receptor coactivator 1)
- BLZF1 (basic leucine zipper nuclear factor 1)
- ZBTB20 (zinc finger and BTB domain containing 20)
- NFKBIZ (NFKB inhibitor zeta)
- MYOF (myoferlin)
- TNIP1 (TNFAIP3 interacting protein 1)
- SEC24D (SEC24 homolog D, COPII component)
- RAB10 (RAB10, member RAS oncogene family)
- AFAP1 (actin filament associated protein 1)
- MAP4 (microtubule associated protein 4)
- HERC6 (HECT and RLD domain containing E3 ubiquitin protein ligase family member 6)
- PARP14 (poly(ADP-ribose) polymerase family member 14)

Set: Almonertinib (hydrochloride)_A-172
Almonertinib (hydrochloride) perturbation in A-172 cell line (Tahoe Therapeutics)
